Gene list: AA-27-LG62_0.1uM
Species: Homo sapiens
Database: Harmonizome dataset NIBR DRUG-seq U2OS MoA Box Gene Expression Profiles
Description: Dose=0.1uM, Raloxifene, ENG Expression Enhancers;ACVRL1 Expression Enhancers;Selective Estrogen Receptor Modulators (SERM) targeting ENG (Novartis, 5035)
Link: https://pubchem.ncbi.nlm.nih.gov/compound/5035
Set type: drug perturbation
Association: gene-drug perturbation associations by differential expression of gene following drug perturbation
Measurement: gene expression by RNA-seq

Increased expression (15):
- RPS2 (ribosomal protein S2)
- RACK1 (receptor for activated C kinase 1)
- FTL (ferritin light chain)
- PPP1R14B (protein phosphatase 1 regulatory inhibitor subunit 14B)
- MT1E (metallothionein 1E)
- HRNR (hornerin)
- TUBB6 (tubulin beta 6 class V)
- SH3BGRL3 (SH3 domain binding glutamate rich protein like 3)
- FTH1 (ferritin heavy chain 1)
- MT2A (metallothionein 2A)
- MRPL3 (mitochondrial ribosomal protein L3)
- RPL4 (ribosomal protein L4)
- TXNRD2 (thioredoxin reductase 2)
- ATF4 (activating transcription factor 4)
- NOP53 (NOP53 ribosome biogenesis factor)

Decreased expression (42):
RPS3, RPS5, CXCL14, MAGED1, RPS28, RPL18, C12orf57, COX8A, MFAP2, RPS15, LAMTOR4, CENPM, TNNI3, GSN, UBE2C, DTYMK, NEDD8, UBB, VPS28, CLTA, MYL6, LAGE3, LSM7, ROMO1, ZNF90,
RRM2, CCDC167, RPS9, DHRS2, SELENOM, KRT17, FOXP1, RPL37A, RPS29, TMSB4X, PDZD2, COMMD4, TSTD1, RPS27, NDUFA11, DDIT4, RPL39
